Pro-Inflammatory Monocyte Cerebral Vessel GSE162790 1
Homo sapiens, Enrichr library RNAseq Automatic GEO Signatures Human

Study: GSE162790
Set type: genes differentially expressed between conditions of a GEO RNA-seq study

Up-regulated or higher (250):
AAGAB, ABCD3, ABL1, ACTG1, ADSS2, AGAP3, AGL, AHCY, ALG13, ALKBH1, ANKRD28, ANPEP, ANXA1, APMAP, ARID5B, ARL1, ARL2BP, ARPC3, ATL1, ATOH8, ATP1B3, ATP2A2, ATP7A, ATRX, ATXN7L3B,
B4GALT3, BCAT1, BLOC1S1, BPNT2, BRMS1, BUD31, C11orf98, C6orf120, CAT, CCNDBP1, CCSER2, CD52, CDC40, CDIPT, CENPH, CENPW, CFAP97, CHMP2A, CHMP2B, CLOCK, CLTC, COPS3, COQ10B, COX17, CPQ,
CTNNA1, CTSL, CYP4F8, DCUN1D1, DDX11L9, DHX16, DNAAF11, DNAJC3, DNAJC30, DTX2, DUS4L, DUSP6, DYNLT3, EBNA1BP2, ECH1, EEF1B2, EEF1E1, EGR2, ERAP1, EVI2A, EXOC5, F8A1, FAH, FAM107B, FAM114A2,
FAM50B, FDPS, FMC1, FNTB, FPGS, GAPDH, GGCT, GLIPR1, GNA13, GOLGA8J, GPN3, GSK3B, GSTO1, GTF2IP4, H2AC18, HLA-C, HNRNPC, HPCAL1, ICA1, ICAM2, IFT70A, IKBKE, ING3, ITGAV, ITGB2,
ITPA, KHDRBS1, KIF5B, KLF2, KPNA5, LIG4, LIN54, LIPA, LTA4H, MAGED2, MAGOH, MAP3K7CL, MAP7D1, MAT2A, MCFD2, MCL1, MDFIC, METTL9, MRFAP1, MRPL13, MRPL22, MRPL58, MRPS14, MRPS24, MRTFA,
MT-ATP6, MT-CO3, MT-CYB, MTMR6, NACA, NAP1L1, NBPF1, NCBP2AS2, NDN, NDUFA12, NDUFB1, NFKB1, NPIPB15, NRG1, NSMCE1, NUDT13, OCEL1, OPA1, OSBPL8, PACC1, PAGR1, PDXP, PFDN5, PHF10, PLA2G7,
PLPPR2, PNRC1, POLR3F, POLR3K, PPIF, PPP1CA, PPP1CB, PPP6R1, PRKAR1A, PRNP, PSMB1, PSMB4, QARS, RAB1A, RAB1B, RAB37, RAB5IF, RAP1GAP2, RBM27, RBM47, RBM6, RCC1, RESF1, RNF217, RP11-36C20.1,
RP11-403I13.4, RPL10A, RPL22, RPL5, RPL7A, RPL9, RPLP2, RPP38, RPS10, RPS11, RPS15A, RPS21, RPS3A, RPS8, RRM1, RWDD4P2, S100A12, S100A8, S100A9, SEC11A, SEC23IP, SERPINA1, SERTAD1, SHTN1, SLC16A6,
SLC25A3, SLC61A1, SLC71A1, SMG1P2, SMIM3, SMN2, SNRPF, SNRPG, SPDYA, SRF, STARD3NL, STAT6, STK38L, STUB1, TACC3, TCF12, TENM1, TENT2, TFB1M, THAP12, THBD, TLR1, TMCO1, TMEM126B, TMF1,
TMTC2, TMTC3, TNRC6C, TONSL, TRAPPC1, TRIB1, TRIP11, TSPYL4, TUBA1A, UBB, UBE2E3, UPF3A, VKORC1, WASL, WDR81, YTHDF2, YWHAE, ZBED5, ZBTB38, ZCCHC17, ZHX1, ZNF503, ZNF641, ZSCAN29, ZZZ3

Down-regulated or lower (250):
GTPBP1, SLC2A11, ADGRD2, ATXN3, CCNYL1, TUBB, CHKA, PLLP, BCL2L2, RP11-872D17.8, PLIN5, SCNM1, TUBD1, GABBR1, MIEF2, SUOX, DMC1, COCH, TMEM220, RP11-551L14.4, SMPD3, ACSBG1, PML, GTF2IRD1, ACSL6,
SH2D6, CYP4B1, ZNF382, MTMR12, MX2, SLC44A3-AS1, CIMAP1B, DHODH, AGAP12P, TRAF5, PDP2, WFDC1, PATJ, LY6G5C, OAZ2, CERS5, DECR2, BMS1P2, FGR, BHLHE40, TMCC1, PRMT9, NQO2, DDX20, AP1S2,
DNAJC17, CTC-281F24.3, HINFP, SLC31A2, VARS2, HMGB1P8, L3MBTL2, CLN3, SPNS1, F2RL2, NAPSB, ZNF428, POLB, IKZF3, PTCH1, P2RY8, OAS2, METTL2B, HPS1, RP11-288H12.3, SMG1P5, ZNF121, SNX15, GDA, LENG8,
MR1, DYNLL2, APEX2, ATF5, SNRPN, PAQR5, ZFHX3, GSTCD, HERC3, ARL2, CMIP, OGG1, FAM78A, CYB561A3, NUPR1, C12orf43, PTX3, PRKN, POU5F1, C4orf36, MMP24, PROX2, PROM2, PPP1R3G, DDX25,
PTGIR, MLXIP, PARP15, CBLN2, CELF2, GTF2H2, NOL12, ALG3, ECE1, ZNF208, ZRSR2, EIF5, ENPP6, BRPF1, EPM2AIP1, GPI, TSPAN4, PPAN, MPHOSPH9, TRIM52, ARL17A, WTIP, CA5A, RP11-362F19.2, PLEKHM2,
MANSC1, KLHL26, CFAP157, JUN, FGD5, SRGAP2, OGFR, SPIB, AC141586.5, NAA40, TSPAN14, IREB2, SLC35E3, LRRC37A2, FUZ, NUDT4, FCHSD1, RAB11B, CAVIN1, ABCC6, RIGI, MARCHF2, KLHDC4, PNPLA2, PARVG,
SGTA, MRPL42, PSAP, ZSWIM4, VSTM1, RUMY4, UGT1A1, RNF213, AIRIM, AD000671.6, EEF1DP3, BOLA3, COA3, MLX, RBFOX3, AGAP4, AK1, NFATC2IP, CEP89, ANKRD23, ITIH4, SEMA4A, VPS8, TYMP, LENG9,
CENPBD1P, ATF6B, CES1P1, AKT2, HNRNPA1P54, LILRA6, LRCH4, LILRA4, RP11-507K12.1, PLEKHG2, PXYLP1, POLR2E, OXCT1, APBA3, NRF1, RP11-307A17.2, PRR29, BCOR, FCGR2B, NOM1, GON4L, DTX3L, GTF2IRD2B, PATL1, F2RL3,
SH3GLB2, SURF1, INMT, MINK1, SCAND2P, SCIMP, MXRA7, MRPS12, USP21, RPL21P134, GATAD1, SLC25A34, LSM12, GBP3, ZNF689, IRF9, SEC31A, ZNF419, AGAP6, SATB2, UVSSA, GATD1, DNAAF1, MYO15A, MAP3K15,
MYCBPAP, WDR6, ABCB5, SLC28A2, DNASE1L1, ZCCHC2, TBCCD1, TMEM181, IGF2BP2, HTR7P1, TSLIG3C, PLEKHG3, ZNF880, NPLOC4, H2BC18, HSF2, ZNF579, COQ10A, SYT5, AIG1, CLUHP3, ARL17B, MYO1F, SLC66A2, MPV17L
